GPR62 knockdown 96h PC3
Homo sapiens, Enrichr library L1000 Kinase and GPCR Perturbations

Set type: genes differentially expressed after knockdown, knockout, mutation or overexpression of the named gene
Resource: https://clue.io/

Up-regulated or higher (300):
AAMP ABRAXAS2 ACAN ACTR2 ADAMTS9 ADGRB2 AGFG1 ALOX12B ANGPTL7 ANKRD12 ANKRD40 ANTXR1 APBA3 APC APOLD1 ARHGEF3 ARMCX2 ARMH3 ARNT ART3 ARVCF ASB9 ASPH ATG2B ATP10A
ATP1A3 BAZ1B BBX BCAN BPY2 BRAF BRD3OS BTBD7 BTNL2 BTRC C1RL C22orf31 C5orf15 CALCOCO1 CALD1 CAPN5 CBL CCDC87 CCNG1 CDKN1A CHD2 CHTOP CIRSR CLTB CMAS
CNOT4 COL11A1 COL4A1 COQ8B CRB1 CRKL CSDC2 CSNK1A1 CSPG5 CT62 CTDSP1 CXCR5 CYTH4 DCAF4 DCLK2 DDIT4 DDR1-DT DGCR6L DMP1 DNAAF11 DOCK3 DRD4 DUSP22 DUSP4 DUX4L8
EDN1 EIF4H ELOVL5 ENO1 ENTPD3 ENTPD4 ESR2 ESS2 EXOG EXTL1 FANCL FBXL18 FBXW11 FERMT2 FGF16 FGF22 FLJ11292 FOXN3 FRMD1 FSTL3 FURIN G3BP1 GABRQ GFRA3 GIGYF2
GNRH2 GPATCH4 GPR3 GPR39 GRM3 GSPT2 GUCA1B H2BC9 HERC2P3 HERC3 HIF1AN HNRNPU HNRNPUL2 HTR1A IER3 ILK IMMT INSIG2 KANSL3 KAZN KBTBD2 KCNA1 KCNE1 KCNJ9 KCNQ2
KDM3A KIF13A KIF17 KIF5C KIR2DL4 KLF10 KLHL9 KMT2D KRT34 KRT38 LAPTM4A LCMT2 LDLRAD4 LINC01963 LMF2 LOC100505870 LOC730227 LSS MAD2L1BP MAP2K7 MAP4K5 MAP7D1 MARCO MAU2 MAX
MELK MINDY2 MINDY3 MIS12 MTMR9 N4BP1 NCOA3 NECTIN1 NFATC4 NFKB2 NFKBIA NGLY1 NINJ1 NMUR1 NOCT NOVA2 NPFF NPPB NUDT18 NUMA1 NXPH4 NYX OBI1 OPCML OR1G1
OSBPL2 OSBPL7 PABPC3 PAFAH1B1 PBRM1 PCDH11Y PDE6B PDE6D PDGFA PFKFB4 PHKB PIGA PIP4K2B PITPNM1 PITX2 PKN2 PLA2G2F PLEKHA8P1 PLPPR1 PNMA2 PPIAL4A PPP4R2 PRM1 PSMD1 PTP4A2
PTPN13 PTPN3 RAC1 RALGDS RASGRP2 RBM12B RBM41 RCC1 RELB RFX1 RHBDF1 RIOK3 RIPK1 RNASE3 RORB RPL13P5 RSBN1 RSF1 RSPH6A RUNX2 SAGE1 SAMD4B SART3 SCAND2P SCN1A
SEC24B SEPTIN7 SERPINB8 SEZ6L SH3BP5 SH3PXD2A SIAH1 SIK3 SIPA1L1 SLC15A2 SLC16A8 SLC20A2 SLC24A2 SLC6A5 SLC6A9 SLC8B1 SMARCE1 SNAI1 SNAPC3 SNED1 SORBS3 SOX4 SPIDR SPMAP2 SPP1
SPTBN1 SPTBN5 SPTLC3 ST6GALNAC2 SYNGR3 TADA3 TAOK2 TBC1D19 TCF12 TERF1 TET3 TEX28 THRAP3 TIMP2 TMEM87A TRADD TRAPPC11 TRIO TRPV5 TSHZ2 TSPAN13 TTC33 TTLL5 TUBGCP2 TUT7
TXN TXNRD1 UBE2A UBE2Z UBE3A VPS13D VPS35 WARS2 WASHC4 WDHD1 WDR45B WSCD1 YEATS2 YIPF6 YTHDC1 ZBTB17 ZCCHC14 ZDHHC17 ZER1 ZFAND5 ZFR2 ZNF224 ZNF304 ZNF440 ZNF562

Down-regulated or lower (300):
AAAS, ABCA4, ABCF3, ACAP2, ADAM2, ADAMTS20, ADAMTS7, ADARB1, ADGRB3, AIRIM, AKIRIN2-AS1, AKT1, ALG13, AMPD2, ANAPC1, ANKHD1, ANKRD46, ANKS1B, ANP32CP, AP1B1, AP4S1, APOO, ASF1B, ATP5F1D, ATP5MC2,
ATXN7L1, AUNIP, BAD, BARX2, BCL7B, BIRC5, BLVRA, BRF1, C1orf35, CACNG1, CAMKMT, CARMIL1, CARTPT, CCDC106, CCDC33, CCDC85B, CCDC9, CCNB1, CD36, CDC20, CDH20, CDK1, CDK10, CDK4, CENPM,
CHAF1A, CHIA, CIC, CKM, CLCA1, CLDN6, CLUHP3, COA7, COG4, COPS7B, COX10, COX16, COX8A, CPA2, CPLX2, CSPP1, CTSA, CTSL, CYLC1, DAP, DDI2, DECR2, DEF8, DEGS1, DELE1,
DHODH, DHX30, DHX34, DMWD, DOK3, DUT, EEF1B2, EEF2KMT, ELMO3, ERCC8, EXOC6B, FAAP100, FAM124B, FBXL6, FMNL1, GABRD, GALK2, GALNS, GCAT, GFRA2, GHRH, GINS3, GINS4, GIPC2, GNAT1,
GPR27, GPT, GPX5, GRN, GSTCD, GTF2F1, GYPE, H4C11, HBBP1, HCN4, HEATR6, HIGD2A, HNF1A, HOXA2, HPN, HRH3, HSPBP1, HTR2C, IFNA10, INF2, INSL4, ITGAE, JAK3, KDELR1, KIF2C,
LAIR2, LARS2, LCP2, LFNG, LIG1, LILRB5, LRP8, LRRC14, LSM12, LSM3, LSM7, MAN2C1, MAP2K6, MCM10, MDFI, MECR, METTL2B, MLL4, MPL, MRPS16, MRTO4, MSH6, MSR1, MTERF1, MTF1,
MTMR8, MTOR, MYBBP1A, MYCL, MYH2, MYO19, MYOZ3, NCLN, NDUFB7, NIPSNAP1, NOL6, NRTN, NUBPL, NUDCD3, NUDT7, NUP107, NUP85, OGFOD2, OR2H2, P2RX6, PARD3, PAX3, PCNA, PDE1C, PDX1,
PGAP6, PGP, PHC2, PHLPP2, PIK3R4, PLA2G15, PLA2G6, PMS2P3, PNLIPRP1, PODXL2, POLD1, POLR2L, PPIA, PPP2R2D, PPP2R5A, PPP2R5E, PRDM11, PRDM9, PRPF31, PRR5, PRRC2A, PRY, PSKH1, PSMC1, PSMC2,
PSMD3, PTCD3, PTDSS2, PTGER3, PYHIN1, QTRT2, RABGGTB, RAD51AP1, RAD51D, RAE1, RANBP3, RCC1L, RECQL5, RIOK2, RPA1, RPL13, RPL13A, RPL21, RPL23, RPLP0, RPS12, RPS15, RPS19, RPS6, SAA3P,
SAP130, SARS2, SAXO6, SCLY, SIGLEC6, SIGLEC7, SIRPB1, SIRT5, SLC11A2, SLC19A1, SLC28A2, SLC38A10, SLC52A2, SLC5A4, SLC66A1, SLC8A1, SMG6, SMIM8, SNHG20, SNPH, SNRNP35, SNTB2, SOX13, SPHK2, SRM,
STMN1, STRADA, TAAR3P, TACO1, TAF6L, TCERG1, TCF25, TCTN1, TDRD3, TERT, TEX13A, TFAM, THAP10, THOP1, TIMELESS, TIMM22, TIMM44, TIMM9, TMEM184C, TMEM94, TMEM97, TMLHE, TNFRSF21, TNFSF11, TNIP3,
TOMM70, TRAF3, TRAP1, TRMT1, TRMT61A, TRPM2, TSFM, TSSC4, TTC38, TUBAL3, UBA3, UCKL1, VAC14, VWA8, WDR41, WRNIP1, XRCC3, YKT6, ZC2HC1C, ZNF282, ZNF35, ZNF507, ZNF706, ZNF771, ZWINT
